CPC001 PC3 6H-cgs 21680 hydrochloride-10.0
Homo sapiens, Enrichr library LINCS L1000 Chem Pert

Set type: genes differentially expressed after treatment with a drug or compound
Resource: https://clue.io/

Up-regulated or higher (52):
- API5 (apoptosis inhibitor 5)
- APOA1 (apolipoprotein A1)
- ARHGEF17 (Rho guanine nucleotide exchange factor 17)
- ATN1 (atrophin 1)
- ATP2B1 (ATPase plasma membrane Ca2+ transporting 1)
- ATP6V0E1 (ATPase H+ transporting V0 subunit e1)
- BICD2 (BICD cargo adaptor 2)
- BRD3OS (BRD3 opposite strand)
- CD163 (CD163 molecule)
- CHAC1 (ChaC glutathione specific gamma-glutamylcyclotransferase 1)
- CLCNKB (chloride voltage-gated channel Kb)
- COIL (coilin)
- CROCCP3 (CROCC pseudogene 3)
- CUL9 (cullin 9)
- DCSTAMP (dendrocyte expressed seven transmembrane protein)
- FERMT2 (FERM domain containing kindlin 2)
- HSPG2 (heparan sulfate proteoglycan 2)
- HUNK (hormonally up-regulated Neu-associated kinase)
- HUS1 (HUS1 checkpoint clamp component)
- IFNGR1 (interferon gamma receptor 1)
- IL22RA1 (interleukin 22 receptor subunit alpha 1)
- INTS9 (integrator complex subunit 9)
- IQSEC3 (IQ motif and Sec7 domain ArfGEF 3)
- ITCH (itchy E3 ubiquitin protein ligase)
- ITGA4 (integrin subunit alpha 4)
- JAG1 (jagged canonical Notch ligand 1)
- KBTBD2 (kelch repeat and BTB domain containing 2)
- KCNA2 (potassium voltage-gated channel subfamily A member 2)
- KNG1 (kininogen 1)
- MARS1 (methionyl-tRNA synthetase 1)
- NALF2 (NALCN channel auxiliary factor 2)
- NCR1 (natural cytotoxicity triggering receptor 1)
- NRG1 (neuregulin 1)
- NRSN2 (neurensin 2)
- NRTN (neurturin)
- PGAM1 (phosphoglycerate mutase 1)
- PHC1 (polyhomeotic homolog 1)
- PLEKHH3 (pleckstrin homology, MyTH4 and FERM domain containing H3)
- POLR2I (RNA polymerase II subunit I)
- PPP2R5D (protein phosphatase 2 regulatory subunit B'delta)
- PRAF2 (PRA1 domain family member 2)
- PRAMEF11 (PRAME family member 11)
- PRPF4 (pre-mRNA splicing tri-snRNP complex factor PRPF4)
- PTPRC (protein tyrosine phosphatase receptor type C)
- SMYD3 (SET and MYND domain containing 3)
- TADA3 (transcriptional adaptor 3)
- TAPBPL (TAP binding protein like)
- TBC1D1 (TBC1 domain family member 1)
- TJAP1 (tight junction associated protein 1)
- TOR1AIP1 (torsin 1A interacting protein 1)
- YME1L1 (YME1 like 1 ATPase)
- ZNF493 (zinc finger protein 493)

Down-regulated or lower (8):
BBS4, ADCY2, DNAH17, POLB, RNASEH2A, PSMB10, CD58, ASIC2
